Screen: Tumorigenicity in presence of immunotherapy in B16-F10, Immunotherapy (GVAX only)
Species: Mus musculus
Database: BioGRID ORCS
Description: sgRNAs that are significantly enriched in tumours treated with the immunotherapy cancer vaccine GVAX relative to TCRalpha KO mice which lack CD4+ and CD8+ T cells and are unable to apply adaptive immune-selective pressure on the tumours,  indicate that loss of the targeted gene decreased the sensitivity of tumour cells to GVAX|GVAX is a vaccine composed of whole tumor cells genetically modified to secrete the immune stimulatory cytokine, granulocyte-macrophage colony-stimulating factor (GM-CSF), and then irradiated to prevent further cell division to generate an adaptive immune response sufficient to apply immune-selective pressure on tumour cells
Cells: B16-F10 (Melanoma Cell Line)
Setup: Implantation to Mouse Model, 12 Days, Immunotherapy (GVAX only)
Phenotype: tumorigenicity
Library: CRISPRn Targeted Library (Haining, 2017) (CRISPRn, knockout, Cas9)
Format: in vivo, phenotype screen
Genes scored: 456
Analysis: STARS
Hit criterion: Score.3 (FDR) < 0.1
Study: Manguso RT (2017), PMID 28723893

Hits (17):
- Eif2ak2 (eukaryotic translation initiation factor 2-alpha kinase 2): STARS Score 12.4
- Ifnar2 (interferon (alpha and beta) receptor 2): STARS Score 7.84
- Ifnar1 (interferon (alpha and beta) receptor 1): STARS Score 7.37
- Stat1 (signal transducer and activator of transcription 1): STARS Score 6.51
- Jak1 (Janus kinase 1): STARS Score 6.12
- H2-K1 (histocompatibility 2, K1, K region): STARS Score 5.46
- Safb (scaffold attachment factor B): STARS Score 5.09
- Rps6kb1 (ribosomal protein S6 kinase B1): STARS Score 4.96
- Stat2 (signal transducer and activator of transcription 2): STARS Score 4.8
- Smarca4 (SWI/SNF related, matrix associated, actin dependent regulator of chromatin, subfamily a, member 4): STARS Score 4.26
- Smarce1 (SWI/SNF related BAF chromatin remodeling complex subunit E1): STARS Score 4.12
- Vezt (vezatin, adherens junctions transmembrane protein): STARS Score 4.08
- Sik2 (salt inducible kinase 2): STARS Score 4.01
- Rock2 (Rho-associated coiled-coil containing protein kinase 2): STARS Score 3.96
- Dusp12 (dual specificity phosphatase 12): STARS Score 3.86
- Kirrel1 (kirre like nephrin family adhesion molecule 1): STARS Score 3.8
- Cdk5 (cyclin dependent kinase 5): STARS Score 3.66
